# BRD-K28907958_-666_SW620_6.0_h_11.1_um

Organism: Homo sapiens
Source: Harmonizome dataset LINCS L1000 CMAP Signatures of Differentially Expressed Genes for Small Molecules
Set type: small molecule perturbation
Association: gene-small molecule associations by differential expression of gene following small molecule perturbation
Measurement: gene expression by L1000 assay

Increased expression (72):
BHLHE41 JCHAIN GARS1 NUDT11 BTG1 DDIT4 NUPR1 THBS2 HOXA5 NNMT DNAJC12 DEPP1 INSIG1 WIPI1 RB1CC1 STC2 ASNS SHMT2 CBS ARMCX1 ASS1 ARG2 KLF9 AIM2 SARS1
RHOQ PCK2 CORO1A RETREG1 CEP57 XBP1 CX3CR1 TPSB2 TPSAB1 TSC22D3 TRIB3 CTH IL32 1060P11.3 NPTX2 ATF3 PHGDH VSIG4 MARS1 CLIC4 C3 ASPN GAGE3 TUFT1 IGFBP5
OAT SOD2 INHBE APOD SNAI2 CTSK SLC6A8 PDE4DIP ARHGEF2 KRT19 PCK1 CCNG2 FST SELENOP WARS1 SH3BGR COMP DDIT3 SQSTM1 DOK5 NRN1 GDF15

Decreased expression (60):
- ALDH1A2 (aldehyde dehydrogenase 1 family member A2)
- ANP32B (acidic nuclear phosphoprotein 32 family member B)
- AURKA (aurora kinase A)
- AXIN1 (axin 1)
- B3GNT1
- BAZ1A (bromodomain adjacent to zinc finger domain 1A)
- BIRC5 (baculoviral IAP repeat containing 5)
- BUB1 (BUB1 mitotic checkpoint serine/threonine kinase)
- CCNA2 (cyclin A2)
- CCND3 (cyclin D3)
- CCNF (cyclin F)
- CDC20 (cell division cycle 20)
- CDC25A (cell division cycle 25A)
- CDC42 (cell division cycle 42)
- CDCA4 (cell division cycle associated 4)
- CENPA (centromere protein A)
- CENPF (centromere protein F)
- CORO1C (coronin 1C)
- DKK1 (dickkopf Wnt signaling pathway inhibitor 1)
- DLGAP5 (DLG associated protein 5)
- EIF4E (eukaryotic translation initiation factor 4E)
- EPHB2 (EPH receptor B2)
- FOXM1 (forkhead box M1)
- H2AX (H2A.X variant histone)
- H2BC8 (H2B clustered histone 8)
- HJURP (Holliday junction recognition protein)
- HMGA2 (high mobility group AT-hook 2)
- KAZN (kazrin, periplakin interacting protein)
- KIF15 (kinesin family member 15)
- KIF18B (kinesin family member 18B)
- KIF20A (kinesin family member 20A)
- KIF2C (kinesin family member 2C)
- LMO2 (LIM domain only 2)
- MCM10 (minichromosome maintenance 10 replication initiation factor)
- MELK (maternal embryonic leucine zipper kinase)
- MKI67 (marker of proliferation Ki-67)
- MSL1 (MSL complex subunit 1)
- NCAPH (non-SMC condensin I complex subunit H)
- NETO2 (neuropilin and tolloid like 2)
- NUP62 (nucleoporin 62)
- PDGFA (platelet derived growth factor subunit A)
- PDZD8 (PDZ domain containing 8)
- PLBD1 (phospholipase B domain containing 1)
- PLK1 (polo like kinase 1)
- POLE2 (DNA polymerase epsilon 2, accessory subunit)
- PPP2R3C (protein phosphatase 2 regulatory subunit B''gamma)
- PRC1 (protein regulator of cytokinesis 1)
- PTDSS1 (phosphatidylserine synthase 1)
- PTTG1 (PTTG1 regulator of sister chromatid separation, securin)
- RBP1 (retinol binding protein 1)
- RGS4 (regulator of G protein signaling 4)
- RRP1B (ribosomal RNA processing 1B)
- S100A8 (S100 calcium binding protein A8)
- S100A9 (S100 calcium binding protein A9)
- SMC2 (structural maintenance of chromosomes 2)
- TACC3 (transforming acidic coiled-coil containing protein 3)
- TPX2 (TPX2 microtubule nucleation factor)
- TTK (TTK protein kinase)
- TUBB (tubulin beta class I)
- UBE2C (ubiquitin conjugating enzyme E2 C)
